# BRD-U51024685_HG-6-64-01_HS578T_24_h_3.33_um

Organism: Homo sapiens
Source: Harmonizome dataset LINCS L1000 CMAP Signatures of Differentially Expressed Genes for Small Molecules
Set type: small molecule perturbation
Association: gene-small molecule associations by differential expression of gene following small molecule perturbation
Measurement: gene expression by L1000 assay

Increased expression (103):
1060P11.3, ACKR3, AHNAK2, ANGPTL2, ARHGEF3, ASNS, ASPN, ASS1, BCL11A, CCND2, CDC25B, CDK18, CEACAM5, CEACAM6, CES2, CFB, CHI3L1, CLEC2B, CLIC5, CREB1, CREG1, CSF1R, CXADR, DCN, DENND1B,
DEPTOR, DPP4, EFNA1, EVI2A, F13A1, FGFR2, FTH1, FZD5, GPNMB, GSE1, GUCY1A1, GUCY1B1, HBB, HMOX1, HOXD1, IDS, IFI16, IFITM1, INSIG1, JADE2, KCNS3, LDLR, LSR, LUM, LY6E,
MAF, MAN1A1, MBP, MTSS1, MUC16, MYCN, NMU, NPTX2, NUPR1, NXN, OPTN, OSMR, PAEP, PCSK1N, PDZD2, PDZK1IP1, PLA2G2A, PRKAR2B, PROM1, PSPH, PTP4A3, RAPGEF5, RARRES2, RNF144A, RRAGC,
SAMSN1, SCD, SELENBP1, SFXN3, SH3YL1, SHB, SLC38A1, SLC67A1, SLC7A7, SOD2, SOX4, SPON2, SRD5A1, ST6GAL1, TDO2, TPP1, TRIB3, TSC22D1, TSC22D3, UBE2I, VAT1, WASF1, WT1, XIST, YPEL5,
ZDHHC11, ZNF292, ZNF467

Decreased expression (80):
PLOD2, CCND3, RGS4, CSRP1, JUN, RTN1, TPD52L2, MCM2, MAFF, PCNA, KRT7, SNAP25, MYBPC1, PNP, TUBB2A, KRT6B, FOSL1, FEN1, MAP4K4, CKAP4, FABP7, MCM3, TSC22D2, EMP1, ASPH,
ZWINT, EDNRB, SPRY2, KRT17, FGF2, TM4SF1, ALCAM, CTPS1, IFRD2, WDR1, GNAS, CSE1L, YWHAE, SRM, S100B, NME1, MYCBP, KRT14, TCN1, SLC16A3, CCN2, S100P, SERPINE1, MARCKSL1, MCM5,
DKK1, TUBB3, NAV3, CDC25A, RRM2, BDNF, MYBL1, TNC, GALE, TUBB4B, DDX3Y, CCND1, TGFBR2, TNFRSF12A, PHLDA2, TFF1, EIF1AY, HNRNPAB, S100A7, EIF5A, CDC42, CCN1, DTL, PRMT1, IER3,
MARCKS, GSTT1, ABHD2, NES, PI3
